Organism: Homo sapiens
Source: Enrichr library LINCS L1000 Chem Pert
Set type: genes differentially expressed after treatment with a drug or compound
Resource: https://clue.io/

Up-regulated or higher (12):
- ACAA2 (acetyl-CoA acyltransferase 2)
- ADAM17 (ADAM metallopeptidase domain 17)
- CACYBP (calcyclin binding protein)
- CALHM2 (calcium homeostasis modulator family member 2)
- CHML (CHM like Rab escort protein)
- COPZ1 (coat protein complex I subunit zeta 1)
- DUSP6 (dual specificity phosphatase 6)
- FBXO9 (F-box protein 9)
- IGHM (immunoglobulin heavy constant mu)
- MSX1 (msh homeobox 1)
- NOLC1 (nucleolar and coiled-body phosphoprotein 1)
- YME1L1 (YME1 like 1 ATPase)

Down-regulated or lower (2):
CLINT1, QTGAL

Gene set: CPC001 PC3 24H-cfm 1571 hydrochloride-10.0
